# 24hr mefenamic acid

Organism: Rattus norvegicus
Source: Enrichr library TG GATES 2020
Set type: genes differentially expressed in rat or human cells and tissues after a compound
Resource: https://toxico.nibiohn.go.jp/english/

Genes (228):
Ptgr1 Fdps Vps16 Fgr Nt5e Polg2 Il7 Stac3 Myorg Ccnb2 Pik3c2g Rpa1 Shcbp1 Wfdc21 Pdzph1 Mvd Mvk Gbgt1 Map7d1 Rsu1 Ifi44 Idi1 Selenbp1 Ptprf S100a9
Dnajb11 Scrn1 Tsc22d1 Hyou1 Sdf2l1 Pklr Eif1a Hsp90b1 Ppia Trhde Acat2 Dock6 Pdgfra Rnpepl1 Isg20 Adgrv1 Hnrnpu Stat3 Abcc8 Pcsk9 Dusp1 Slc13a5 Prxl2b Klf15 Swsap1
Apbb3 Hykk Adss1 Fgl1 Rbm39 Sqle Tacc3 Msmo1 Arhgef19 Cyp51 Smtnl2 Plau Acer2 Arsb Tspo Bdh2 Extl1 Jak3 Paqr7 Snrpa1 Acsl1 Slco1a6 Myo18a Cmip Slco1b2
Akap8l Coq10a Smarca2 Sema3c Shisa3 Fmo1 Col13a1 Atp2b2 Thnsl2 Epm2aip1 Ctf1 Gucy1b2 Mki67 Snx10 Kifc1 C4bpb Gls2 Akr1c1 Cyp17a1 Gckr Ska1 Rbfa Tob2 Orm1 Olr59
Pabpn1 Sesn2 Nrep Slc2a5 Slc46a1 Mafb Cptp Ano7 GM28035 Ca5a Insig2 Lbp Creld2 Ca3 Dram1 Scly Masp2 Xpnpep2 Lrtm2 Sppl2a Slc23a2 Paip1 Mims2 Ltbp1 Fcnb
Il6st Aurka Gmppb Jpt2 Cimap1b Aopep Sds Mms22l Slc4a4 Bub1 Kif23 Serpina3m Cxadr Txndc5 Steap3 Slpi Fkbp5 Junb Ssr1 Slc37a4 Gstm7 Fmo5 Psmb10 Kynu Ccnd1
Arhgap11a DYNLT1A Cyp4f6 Slc17a1 Cemip2 Rhof Fndc3b Bbox1 Elapor1 Pygl H2ax PRSS43 Ugp2 Tubb6 Atosa Cib2 Hmgcs1 Ccnb1 Cav2 Mgst3 Slco1a4 Scn1b Gulo LOC100912093 Rnase4
Ptprd Tnfaip2 Mthfr Bcl6b Nr1i3 Krt4 Tubb5 Ppm1k Elovl5 Erg28 Fndc3a Hsd11b2 Crem Prodh1 Aurkb Kif11 Pptc7 Trim59 Ccl21 Kif20a Manf Rprm Mcm4 Wfdc2 Bmf
Urad Ssr3 Klc4 Aldh1b1 Amigo3 Osbpl11 Khk Ganc Pyroxd2 Rmdn2 Cxcl9 Cebpz Cirbp Bkgd Serpina3n Ethe1 Rnf125 Gnat1 Ccna2 Plin2 Birc5 Unc5cl Tom1l3 Arhgef37 Hmmr
Hmgcr Gpt Slc13a4
